# LJP006 HEPG2 24H-PD-173074-10

Organism: Homo sapiens
Source: Enrichr library LINCS L1000 Chem Pert
Set type: genes differentially expressed after treatment with a drug or compound
Resource: https://clue.io/

Up-regulated or higher (88):
MBP, OGT, DDIT3, TUSC3, ARHGEF2, XPOT, LASP1, GALNT14, CAMK2N1, SH3BP4, SCD, PHGDH, CBS, TPM2, KBTBD11, MPDZ, FDFT1, WFDC1, GULP1, ACAT2, SARS1, BCL6, SHMT2, DUSP3, EPB41L3,
MAST4, DHCR7, LSS, FADS2, RPS11, MAP1B, TARS1, TRIB3, S100P, ASNS, ACSL3, MTHFD2, SLC7A11, LPP, FADS1, ELF3, SLC1A4, TMEM97, ACLY, RAB11FIP1, HMGCS1, SCGB2A2, ELOVL6, PDZK1IP1, IDI1,
NOTCH2NLA, LPIN1, CALML5, PCK2, PSAT1, EFS, SLC7A1, PRKCD, PAWR, THBS1, RET, VLDLR, MAPK13, ERBB3, TXNRD1, CYP51A1, DPP4, TNFRSF10B, INHBA, VEGFA, PDCD4, RAP1GAP, IGHM, SLC44A4, CLIC4,
N4BP2L2, MUC5B, ATF4, LRP10, DDIT4, VAT1, LDLR, FDPS, NPC1, EIF4EBP1, ALDOC, CD55, EBP

Down-regulated or lower (72):
- CXCL10 (C-X-C motif chemokine ligand 10)
- STRA13
- BUB1 (BUB1 mitotic checkpoint serine/threonine kinase)
- TK1 (thymidine kinase 1)
- PRKD3 (protein kinase D3)
- DCXR (dicarbonyl and L-xylulose reductase)
- ITGB1BP1 (integrin subunit beta 1 binding protein 1)
- DLGAP5 (DLG associated protein 5)
- DCN (decorin)
- FEN1 (flap structure-specific endonuclease 1)
- MGP (matrix Gla protein)
- PTTG1 (PTTG1 regulator of sister chromatid separation, securin)
- CDC42 (cell division cycle 42)
- CDO1 (cysteine dioxygenase type 1)
- CDC25B (cell division cycle 25B)
- TRIM2 (tripartite motif containing 2)
- NME1 (NME/NM23 nucleoside diphosphate kinase 1)
- COL3A1 (collagen type III alpha 1 chain)
- GBP1 (guanylate binding protein 1)
- GINS1 (GINS complex subunit 1)
- LRRN3 (leucine rich repeat neuronal 3)
- S100A4 (S100 calcium binding protein A4)
- ARMC1 (armadillo repeat containing 1)
- CHI3L1 (chitinase 3 like 1)
- RECQL (RecQ like helicase)
- CADM1 (cell adhesion molecule 1)
- SRGN (serglycin)
- CDKN3 (cyclin dependent kinase inhibitor 3)
- ODC1 (ornithine decarboxylase 1)
- CLU (clusterin)
- LSM6 (LSM6 homolog, U6 small nuclear RNA and mRNA degradation associated)
- LUM (lumican)
- CHEK2 (checkpoint kinase 2)
- UBR7 (ubiquitin protein ligase E3 component n-recognin 7)
- GGH (gamma-glutamyl hydrolase)
- MAD2L1 (mitotic arrest deficient 2 like 1)
- RRM2 (ribonucleotide reductase regulatory subunit M2)
- PCP4 (Purkinje cell protein 4)
- ADIRF (adipogenesis regulatory factor)
- TPSAB1 (tryptase alpha/beta 1)
- MYBL1 (MYB proto-oncogene like 1)
- CSRP2 (cysteine and glycine rich protein 2)
- CDKN2C (cyclin dependent kinase inhibitor 2C)
- H2AX (H2A.X variant histone)
- GRWD1 (glutamate rich WD repeat containing 1)
- TOP2A (DNA topoisomerase II alpha)
- DCK (deoxycytidine kinase)
- CCNA2 (cyclin A2)
- NDP (norrin cystine knot growth factor NDP)
- PMM2 (phosphomannomutase 2)
- CALB1 (calbindin 1)
- MLLT11 (MLLT11 transcription factor 7 cofactor)
- STMN1 (stathmin 1)
- GJA1 (gap junction protein alpha 1)
- COL1A1 (collagen type I alpha 1 chain)
- FOLR1 (folate receptor alpha)
- CDK1 (cyclin dependent kinase 1)
- ABCC5 (ATP binding cassette subfamily C member 5)
- MYCBP (MYC binding protein)
- XIST (X inactive specific transcript)
- LGALS3 (galectin 3)
- SELENOP (selenoprotein P)
- SDC2 (syndecan 2)
- SELENOW (selenoprotein W)
- CDC20 (cell division cycle 20)
- KPNA2 (karyopherin subunit alpha 2)
- CAV1 (caveolin 1)
- TSPAN7 (tetraspanin 7)
- BIRC5 (baculoviral IAP repeat containing 5)
- COL1A2 (collagen type I alpha 2 chain)
- TMEM158 (transmembrane protein 158)
- LY75 (lymphocyte antigen 75)
